Gene list: MLN4924 73014187 human GSE30531 sample 2645
Species: Homo sapiens
Database: Enrichr library Drug Perturbations from GEO
Study: GSE30531
Set type: genes differentially expressed after treatment with a drug or compound
Resource: http://www.ncbi.nlm.nih.gov/geo/

Up-regulated or higher (253):
ABCC2, ACTG1, ADM, AKR1B1, AKR1C1, AKR1C3, AMOTL2, ANKRD1, ANXA2, ARHGAP12, ARPC5, ASF1A, ASNS, ATOX1, ATP5MF, BCCIP, BNIP3, CALM2, CAV1, CCDC59, CCN1, CCN2, CCND1, CCNE2, CCT2,
CDC6, CPOX, CT45A3, CTSB, CTSL, CXCL1, CYTOR, DCTPP1, DKC1, DLEU1, DNAJB1, DNAJB4, DNTTIP2, DTL, DUSP4, DUSP6, E2F6, EIF1, EIF2S2, EIF3I, EIF4A3, EIF4EBP1, ENO1, EPB41L4A-AS1, EPHA2,
EPRS1, ERH, ESM1, EXO1, F2RL1, FABP5, FBL, FBXO30, FEN1, FERMT1, FOXD1, FTH1, FTH1P5, FTL, GADD45A, GAPDH, GARS1, GCLC, GCLM, GGCT, GLA, GLRX, GMNN, GNG5, GRAMD1B,
GRPEL1, GSR, GSTP1, GTF2H2, H2AZ1, HACD3, HEY1, HHEX, HINT1, HK2, HLA-DRA, HMOX1, HOXB2, HSP90AA1, HSP90AB1, HSPA1A, HSPA1B, HSPA5, HSPA8, HSPD1, HSPE1, IER5, IGF2BP3, IL17RD, IMP3,
IRS1, KARS1, KRTAP2-3, LBR, LDHA, LDHB, LINC00326, LINC00622, LRP8, LSM7, MAD2L1, MAGEA3, MALT1, MAP3K1, MAPK6, MAT2A, MBD4, MGST1, MIF, MORF4L1, MRPL18, MT-ND6, MTHFD2, MYC, NACA,
NARS1, NDUFA13, NDUFAB1, NEIL3, NHP2, NME1, NME1-NME2, NMRAL2P, NNMT, NOB1, NONO, NOP56, NPIPB5, NPM1, NQO1, NSA2, NUDT19, NXT1, OSGIN1, OVOS2P, PAICS, PCLAF, PDK1, PDLIM1, PLK2,
PMAIP1, POLE3, POLR1G, POP7, PPA1, PPIA, PPIF, PRDX1, PRDX3, PRDX6, PRNP, PSAT1, PSMA4, PSMB6, PSMC3, PTTG1IP, PUS7, RAB5IF, RAN, RPL11, RPL12, RPL13A, RPL13AP6, RPL19, RPL21,
RPL22L1, RPL23A, RPL24, RPL27, RPL28, RPL30, RPL32, RPL34, RPL35, RPL35A, RPL41, RPL9, RPLP0, RPLP2, RPS12, RPS13, RPS17, RPS18, RPS19, RPS2, RPS20, RPS3A, RPS5, RPS8, RRM2,
RRP1B, RRS1, RSL24D1, SEM1, SGK1, SLBP, SLC25A3, SLC3A2, SLC7A11, SLC7A5, SLIRP, SMAGP, SMNDC1, SMURF2, SNAPC1, SNHG6, SNRPD2, SNRPF, SNRPG, SOD1, SRXN1, STIP1, STK17A, SUMO2, TALDO1,
TES, TFPI2, TFRC, TKT, TM4SF1, TMA7, TNFRSF21, TNPO1, TPI1, TRIB3, TRIM16, TRMT10C, TUBA1B, TUBA1C, TXN, TXNRD1, UAP1, UBL5, UFD1, USP53, WDR82, WNT5A, XAGE1B, ZCCHC8, ZFAND2A,
ZFP42, ZNF217, ZWINT

Down-regulated or lower (347):
AASDHPPT, ABHD17C, ACADM, ACADVL, ACP6, ACSL3, ACTL6A, ACTN4, ADD3, ADIPOR1, ADNP, AHR, ALDH1A3, AMZ2, ANAPC13, ANKRD50, ANP32A, ANXA5, AP2M1, AP3S1, APOBEC3B, ARCN1, ARL6IP5, ARPC2, ARRDC3,
ATP1A1, ATP1B1, ATP5F1E, ATP5PF, ATP6V0B, ATP6V1A, AURKA, AXL, BANF1, BCAR3, BEX3, BMI1, BTBD1, BTBD3, BTG1, C1QBP, CALR, CAPZA1, CCNG1, CCNI, CD63, CD74, CDC25B, CDC42EP3, CDC42SE1,
CDIPT, CDK2AP1, CDKN1B, CEMIP2, CETN3, CFL1, CHAMP1, CHMP5, CHSY1, CIAO2A, CKS2, CLIC1, COL5A2, COL9A3, COLCA1, COMMD8, COPB1, COPS3, COTL1, COX7A2, COX8A, CS, CSRP1, CTR9, CTSC,
DANCR, DCAF6, DDIT4, DDX39B, DDX3X, DEPDC7, DKK1, DLEU2, DPM1, DPYSL2, DROSHA, DUSP10, DYNLL1, DYNLT3, EEF2, EGR1, EID1, EIF2A, EIF2B1, EMC7, EME1, EMP3, ENC1, ERBB3, ERRFI1,
ETFA, FAM76B, FKBP1A, FLRT3, FOS, FOSB, FRMD6, FST, GABARAP, GABARAPL2, GNAS, GNE, GPAT3, GPRC5A, GPX1, GTF2IP1, GTSF1, GULP1, GYG1, H1-0, HAPLN1, HDAC1, HDGF, HMGA1, HMGN4,
HNRNPA1L2, HNRNPA2B1, HNRNPA3, HNRNPH1, HNRNPL, HNRNPR, HNRNPUL1, HNRNPUL2-BSCL2, HOXC6, HPCAL1, HSP90B1, HYOU1, ID1, ID3, IER2, IER3, IFI16, IFNGR2, IL13RA2, IMPA1, INHBA, INPP5F, IRAK1, IRF2BPL, IRS2,
ISCU, ITGB8, ITM2B, KCTD3, KDELR2, KIF5B, KLF4, KRT10, LAPTM4A, LASP1, LGALS1, LINC01029, LINC01419, LMNB1, LOC100129361, LOC100507263, LOC728825, LOXL4, LRATD2, LRIG3, LUZP6, MAGED1, MAGEF1, MALAT1, MANSC1,
MARCKSL1, MCL1, MEIS2, MEOX2, METTL23, MICU2, MINPP1, MLF2, MOK, MORF4L2, MRPL3, MRPL33, MRPS6, MT-CO1, MT-CO3, MT-ND3, MT-ND4, MT1X, MT2A, MYADM, MYG1, MYL12A, NAA50, NACA4P, NBPF15,
NDUFAF1, NDUFB5, NEAT1, NFKBIZ, NIPSNAP2, NORAD, NRAS, NRIP1, NUCKS1, NUCLEOLIN, NUF2, ODC1, OPHN1, OXNAD1, PA2G4, PARK7, PCBP1, PDIA6, PFN1, PFN2, PHB2, PHC2, PHLDA1, PKM, PLIN2,
PLOD3, PLP2, PMPCB, PNRC2, PPARG, PPP1CB, PPP1CC, PPP1R15B, PRKAR1A, PRKCSH, PSMB7, PXYLP1, RAB13, RAB5C, RACGAP1, RANBP6, RAP2C, RASSF8, RB1, RCAN1, RCN1, RCN2, RNF11, RNF145, RPL38,
RPL8, RPS11, RPS29, RPS9, RRAGA, RSPH10B2, RTN4, S100A11, S100A16, S100A2, S100A4, SACK1D, SCML2, SCOC, SDCBP, SDHAF3, SEC23B, SERPINA3, SETP4, SF3B1, SH2B3, SH3BGRL3, SHC1, SKA2, SLC20A1,
SLC25A46, SLC26A2, SLC35G2, SLC5A3, SLITRK6, SMC4, SMN2, SMS, SNHG19, SNRPE, SOX10, SPCS1, SPRY2, SRGAP2C, SRP9, SRPX, SRSF5, SRSF6, SRSF9, STRAP, STUB1, SUCO, SUMO4, SYAP1, SYTL5,
TCF7L2, TERF2IP, TFAP2B, TFAP2C, TGFA, THOC7, TIMMDC1, TIMP3, TIPARP, TMBIM4, TMED7, TMEM14C, TMSB10, TMSB4X, TMX2, TMX4, TNC, TOB1, TOMM6, TOP2B, TRIM28, TSPAN13, TSPYL4, TUBA1A, UBA1,
UBA2, UBA3, UBB, UBC, UBE2E3, UBE2M, UBE2S, UBE2V1, UFC1, UHRF1, VAT1, VPS4B, WBP11, WWTR1, XIST, YME1L1, YWHAB, YWHAE, YWHAZ, ZBTB38, ZCCHC24, ZCRB1
